Gene set: Fra-1 Classifier Predicts Disease-Free GSE69415 1
Species: Homo sapiens
Database: Enrichr library RNAseq Automatic GEO Signatures Human
Study: GSE69415
Set type: genes differentially expressed between conditions of a GEO RNA-seq study

Up-regulated or higher (250):
AADACP1, ABCA1, ABCB6, ABCC9, AC009133.22, AC013461.1, AC024592.12, ACBD7, ACP3, AGL, AGR3, AHR, AKAP7, AKR1C1, AKR1C2, AKR1C3, AL023806.1, ALDH1A1, ALOX12B, AMACR, ANK3, ANKRD34A, ANKS4B, ANXA13, AOC1,
ARFGEF3, ARHGAP31, ARL5B, ARMCX6, AS3MT, ASB9, ATL1, ATP1B1, ATP2C2, BAMBI, BCL2L2-PABPN1, BIVM, BST2, BTBD3, C1DP1, C1S, C5orf15, C6orf120, CA11, CADPS2, CASP7, CCDC198, CCL15, CCPG1, CCR6,
CDHR3, CDS1, CEBPA, CH17-472G23.4, CH17-5A7.1, CHN2, CPLX2, CPSF1P1, CRACD, CXCR4, DCAF6, DGAT2, DRAM1, DSEL, DTX3L, DUSP6, DUXAP8, DZIP3, EGLN3, ELOVL6, EMC10, EPHB3, FAM13A, FAM156A, FAM222A,
FAR2, FAS, FCGBP, FGFR2, FOS, FRMD3, FRMD4B, GBP3, GMDS, GOLT1A, GPD1, GPRASP3, GPRIN3, H4C14, HECTD2, HEPACAM2, HEPH, HHAT, HLA-B, ICOSLG, ID2, IFI6, IFIH1, IFIT5, IL6ST,
ILDR2, INTS6L, IQGAP2, ITFG1, ITGA1, ITPR1, IYD, JAZF1, KIDINS220, KIF5B, LA16C-306E5.2, LARGE2, LHFPL3, LIMCH1, LPAR6, LRIG3, LRRC26, LYN, MAN1A1, MAP3K5, MAPRE2, MBNL3, METTL25, MRC2, MT1G,
MTCO2P12, MUC20P1, MYEF2, MYLIP, MYORG, NDRG2, NDUFC2-KCTD14, NEB, NECTIN3, NFKB2, NLRC5, NONOP2, NOSTRIN, NOX1, NRARP, NRBP1, OPHN1, OTULINL, OVGP1, PCBP4, PCDHB9, PCDHGB2, PDE7A, PGAP1, PGCKA1,
PIGN, PIP4P2, PKD2, PLA2G4A, PON2, PON3, PPIC, PPM1L, PREPL, PRH1-PRR4, PTGR1, PTPN13, RAB27A, RAB29, RAB3GAP2, RAC1P2, RALGAPA2, RAPGEF4, RELCH, RGL4, RND1, RNF128, RNF32, ROCK2, RP11-111K18.1,
RP11-1415C14.3, RP11-529K1.3, RP11-61L23.2, SAG, SCAND3, SCPEP1, SEC24D, SERPINH1, SGPP1, SH3PXD2A, SKIC3, SLAIN2, SLC19A3, SLC26A2, SLC35A1, SLC35B4, SLC35D1, SLC36A1, SLC5A1, SLCO5A1, SLFN5, SLITRK6, SNTB1, SP5, SREK1IP1,
SRP9P1, STIM2, STRADB, STXBP6, SUGT1P3, SUPT16HP1, TAP1, TBC1D9, TC2N, TCAF2, TESC, TGIF2-RAB5IF, TGM1, TINAG, TM2D3, TM9SF1, TMEM168, TMEM98, TMT1B, TNFRSF11B, TNFRSF9, TOR2A, TP53TG5, TPK1, TRABD2A,
TRAK2, TRIM6, TTC39A, TTC39B, TUBB2B, TVP23B, TVP23C-CDRT4, UCN, UEVLD, UGT1A6, UNC13B, UNC5CL, VWA5B2, WASHC4, WDR7, XKRX, XPR1, ZHX1, ZHX3, ZNF324B, ZNF608, ZNF737, ZNF772, ZNF784, ZNF815P

Down-regulated or lower (250):
A4GALT, ABLIM3, AC007192.4, AC093616.4, ACD, ACER3, ACP6, ADGRF1, AFAP1L2, AFG1L, AGPAT2, AHNAK2, AJUBA, ALDH1A3, AMIGO2, ANKRD27, ANKRD30BP2, ANXA3, ANXA8L1, AP1S3, ARHGAP39, ARHGDIB, ARHGEF5, ARL4C, ARPP19,
ASAP1, ATG14, ATP5F1EP2, AXL, BLOC1S5-TXNDC5, BMP4, BNIP3P4, C1orf226, CACNG4, CAV1, CAV2, CCDC50, CCNY, CCZ1B, CD55, CDIPT, CENATAC, CENPQ, CH507-42P11.8, CIZ1, CLMB, CNNM4, COBL, CRPPA, CTD-3214H19.4,
CYBB, DAPK1, DBT, DCBLD2, DDHD2, DENND10, DERL3, DFFA, DKK1, DNAAF11, DPY30, DPYD, DVL1, EEF1B2P3, EPB41L1, EPHB6, EPS8L2, ERRFI1, ESAM, EVA1C, FAM124A, FAM185BP, FBXO21, FGFBP1, FHL3,
FOSL1, FOXL1, FSTL3, FTH1, FTH1P2, FTH1P4, FTH1P5, GABRE, GASK1B, GCOM1, GJB4, GLI2, GRAMD1B, GSN, GTPBP3, HDAC7, HEBP1, HHLA1, HHLA2, HLA-H, HLA-V, HOXA1, HOXC4, HOXC5, HOXC6,
HPCAL1, HPGD, HPS3, HSPA12A, HTR7P1, IAH1, ICA1L, IER3, IFT57, IKBKGP1, IL18, IL1RN, IL22RA1, INO80C, INPP5E, INPP5F, INTS2, IRAK2, ITPK1, JAG2, KCNC4, KIFAP3, KLHDC2, KRT18P28, KRT80,
LAMB3, LDLRAD2, LILRA2, LIPH, LSM14A, LY6G5B, LYSMD3, MAFF, MBNL2, MED15, MED20, MED25, METRNL, MOSPD1, MPP2, MTAP, MUC3A, MYEOV, MYH15, MYOF, MYRFL, MYZAP, NAP1L1, NARF, NAV3,
NOCT, NPIPA7, NPIPB5, NRP1, OAT, PABPC1, PABPC4, PACSIN3, PAK4, PEMT, PERP, PHLDA1, PIERCE1, PITPNC1, PITX2, PIWIL2, PLAAT2, PLAAT3, PLCD3, PLCXD1, PLEK2, PMEPA1, PPM1F, PPP1R11, PRKAB2,
PRKCD, PTGS2, PTTG1IP, PXN, PYGL, RAB11B, RB1CC1, RHOD, RHOF, RNF122, RNF144A, RNGTT, RP11-1223D19.2, RP11-424C20.2, RP11-460N11.2, RP11-512M8.5, RP11-514P8.7, RP11-611O2.3, RP4-583P15.14, RP5-1021I20.4, RPL21P75, RPL23AP21, RPS6KB1, S100A10, S100A2,
S100A4, S100A6, SEC14L6, SEMA7A, SENP3-EIF4A1, SERPINE2, SFTA2, SH2D3A, SLC31A2, SLC66A2, SMAD3, SMG1P4, SMURF1, SNX29P2, SOCS3, SORBS3, SPDYE10, SPINK1, SPSB1, ST3GAL4, SYCP2, SYT8, SYTL4, TAMM41, TBC1D22A,
TBC1D5, TECRP1, TGFBI, THOP1, TIFA, TMEM230, TMSB4X, TNFRSF1B, TNK2, TP53I11, TRIP10, TRNP1, TSPAN1, TSPAN33, TSPAN5, UNC13D, UNG, VSIG10, VSIR, WNT7B, WWTR1, ZNF185, ZNF214, ZNF488, ZNF699
